# Tert OE mouse GSE2684 sample 283

Organism: Mus musculus
Source: Enrichr library Gene Perturbations from GEO
Set type: genes differentially expressed after knockdown, knockout, mutation or overexpression of the named gene
Resource: http://www.ncbi.nlm.nih.gov/geo/

Up-regulated or higher (325):
Rpl27, Cox5b, Polr2l, Ralbp1, Sppl2b, Cnn2, Clptm1, Rcn2, Ctsz, H1f2, Dmac1, Selenof, Pkm, Ryk, Capza1, Fzd2, Tgfb1i1, Mtx1, Fiz1, Ccnd1, Ndufa7, Gm12481, Chic2, Mif, Sorcs2,
Ube2e3, Tmub2, Ptx3, Serinc3, GM20253, Crabp1, Stard3nl, Hmga1b, Usp5, Uqcrc1, Txnip, Crabp2, Ap1m1, Dynll1, Tmsb10, Snx3, Kxd1, Rpl18, Atp5f1d, Plod3, Rps15a, Ndufb8, Eef1b2, Ifitm3, Slc25a4,
Mfge8, Atp5f1e, Cox6b1, Fth1, Ptma, Gng5, Atp5mf, Atp5me, Ndufa13, Atp6v0b, Arl6ip5, Msn, Camta2, Gja1, Rps5, Lyz1, Pdia3, Cfl1, Rplp1, Cyb5r3, Rps6-ps4, Hycc1, Oaz1, Hexa, Cav1,
Timp1, Rnd3, Rpl37rt, Morf4l1-ps1, Mta2, Cmpk1, Rpl10a, Rpl15, Cyba, Ccng1, Ldha, Mettl9, Tpd52, Ddit4, Cxcl12, Spp1, Rpl31-ps12, Rab5c, Rpl36, Jak1, Erh, Ccn5, Rps18-ps6, Prdx1, Tmem147,
Atp6v0c, Col6a2, Cbfb, Pih1d1, Tpt1, Ipo4, Eif4h, Cops8, Ss18l2, Psmb2, Sox4, Sulf2, Trir, Ubb-ps, Rgs2, Arf4, Drap1, Lsp1, Crip1, Ccz1, Npc2, Idnk, Tmem208, Bgn, Polr2i,
Rpl22l1, Pebp1, Rabac1, Ptrh1, Gnb2, Slc40a1, Snx17, Chpf2, Poglut2, Arhgdib, Syap1, Tmem184b, LOC100503055, Neat1, Gcsh, Lsm10, Pld3, Cox8a, Cox5a, Man2a1, Rps13, Rps4x, Pgam5, Tgfbi, Snrpd2,
Mmp2, Gm8225, Polr2g, Fau, Serpinb6a, Septin9, Snrpc, Gsn, Septin2, Lgals3, Gpx4, Hspb1, Frg1, Rps6-ps2, Ndel1, Pclaf, Polr2j, Cox18, Acta2, Lrrc59, BC031181, Efhd2, Rhoq, Hsp90ab1, BC094435,
Zmpste24, Trim11, Rps16-ps2, Ndufs2, Atp5mj, Rps15, Gm5526, Col5a1, Eef1g, Grem1, Chd6, Eif3e, GM19974, Meg3, Selenow, Rps21, Ybx3, Higd2a, Yipf1, Rpl4, Adh1, Sf3b3, Pgk1, Lsm4, Gdi1,
Casp12, Pkd2, Tspan4, LOC100503721, Rpl7, Zeb1, Fbln2, H19, Ajuba, Bbln, Akr1a1, Pgls, Angptl4, Rbms2, Gm16374, Sec31a, Shisa5, Coxfa4, Galk1, Rpl3, Serpine2, Tmbim4, H2ax, Tuba1b, Eef2,
Ldb2, Gstp1, Tert, Psenen, Copz2, Hmgn2-ps1, Il1rl1, Psap, Actr2, Maged1, Rps26, Arfgap3, Arhgdia, Ly6a, Ssr3, Rpl36a, Rasa3, Cox6a1, Gpc1, Ddb1, Tgfb3, Golga7, Pabpc1, Mcm2, Uap1l1,
Ddit3, Kdelr2, Mgp, Chchd2, Got2, Cat, Tmem176b, Triobp, Cdc34, P3h4, Myh9, Hint1, Fbxw8, Ppp4c, Hp1bp3, Lgals1, Lyz2, Rpl35a, Colgalt1, Rpl5, Gapdh, Stk38, Dctn2, Snrnp27, Tpi1,
Il6st, Chmp6, H3f3a, Cdk2ap1, Tnc, Tcl1b3, Rheb, Rpl24, Rpl28, Serpina3n, Pdcd6, Thbs1, Anxa8, Wasf2, Ap2m1, LOC630855, Ubr4, Hmgn1, Pigs, Sparc, Ltbp2, Anxa2, Ech1, Rpl17-ps9, Col6a1,
Rhbdf1, Eno1b, Rps27l, Nme2, H2ac23, Vdac2, Map7d1, Ssr2, Ctsd, Npdc1, Appl2, Flot1, Tmbim6, Sh3bgrl3, Etfb, Col12a1, Lxn, Rpn1, Ppia, Lrp1, Mxra8, Rack1, Pcbp1, Cd99, Hgs

Down-regulated or lower (275):
1810055G02Rik, Abi3bp, Abracl, Actg1, Adamts1, Ago2, Agtr2, Ahsa1, Amotl2, Aqp1, Arl1, Arl3, Atf3, Atp5pf, AY036118, B230219D22Rik, B2m, Bag3, Bckdhb, Bcl10, Bex3, Bhlhe40, Bicc1, Btg2, C1qtnf3,
Cacna2d3, Calr, Cbx6, Ccn1, Ccn2, Ccn4, Ccni, Ccnl1, Cd248, Cd9, Cdh11, Cdh2, Cdk9, Cdkn1c, Cebpa, Chchd2l2, Cited2, Clint1, Cnih1, Col1a2, Col5a2, Copa, Crlf1, Cry2, Csde1,
Cst3, Cstf2t, Cstpp1, Cxcl15, Cxcl2, Dazap2, Dcn, Ddr2, Dennd5a, Deptor, Dhx15, Dipk2a, Dkk2, Dnaja1, Dnajb1, Dnajb9, Dusp1, Dusp14, Dusp6, Eef1a1, Egr1, Egr2, Eif3a, Eif3b, Eif4a1,
Eln, Emp3, Ercc2, Errfi1, F2r, Fkbp8, Fkbp9, Fos, Fosb, Fstl1, Fus, Fxyd1, Gabarap, Gadd45b, Gadd45g, Gas2, Gdf10, Gm10269, Gm11847, Gm12191, Gm2710, Gm3150, Gm4076, Gm5805, Gm6788,
Gm6793, Gm7334, Grn, H3f5, Hbegf, Hes1, Hey1, Hmgcs1, Hmox1, Hnrnpu, Hspa5, Id1, Id2, Idh1, Ier2, Ier3, Ifrd1, Igfbp2, Igfbp3, Il11ra3, Irs1, Islr, Itm2a, Jun, Junb,
Jund, Kat6a, Kctd12, Klf10, Klf2, Klf4, Klf6, Klf9, Lamtor3, Laptm4a, Lce1h, LOC100044627, Lox, Loxl1, Lrrc58, Macrod1, Mafk, Magt1, Mapk6, Marchf6, Mat2a, Mcl1, Mdfic, Mfap2, Mfap4,
Micu1, Midn, Mrpl20, Mt1, Myadm, Myl6, Myl9, Mylip, Nbea, Nfil3, Nfkbia, Nfkbiz, Niban1, Nid2, Myc, Nr4a1, Nrep, Nrk, Nup153, Ogn, Id3, P4hb, Pdcd5, Pdgfrb, Per1,
Pfn1, Pgrmc1, Phpt1, Picalm, Pink1, Plpp3, Ccn3, Pnrc1, Polr2k, Postn, Ppp1r15a, Ppp2r1a, Psma2, Psma4, Psmb7, Psmd14, Ptgs2, Ptn, Puf60, Tns1, RAB1, Rab5a, Rab7, Rbm3, Rere,
Rhob, Zfp36, Rnf145, Rnf181, Rpl13a, Rpl14, Rpl17-ps10, Rpl21, Rpl23a, Rpl26, Rpl27a, Rpl6, Rpl9, Rplp0, Rps24, Rps28, Rps3, Rps3a1, Rraga, Rsu1, Sdc4, Septin7, Serpine1, Serpinh1, Sertad1,
Sfr1, Sfrp2, Sgk1, Shoc2, Siah2, Skil, Slc38a2, Slc3a2, Slc71a2, Snap47, Socs3, Spats2l, Spry1, Sptbn1, Sqstm1, Srsf5, Srsf6, Srsf9, Stmp1, Swi5, Tagln, Tcf7l1, Tcim, Tgif1, Thbd,
Tmed3, Tmem119, Tmem132a, Tmem50b, Tmsb4x, Tnfrsf12a, Tob1, Tomm6, Tspan3, Ttc28, Tusc3, Twist1, Txndc5, U2af2, Ubc, Ube2v1, Uqcrb, Vasn, Vdac3, Vim, Vps26a, Wnk1, Zfp36l1, Zfp521, Zmynd8

Study: GSE2684
